# IPO8

Organism: Homo sapiens
Source: Harmonizome dataset CM4AI KOLF21J CRISPRi Gene Perturbation Atlas
Set type: gene perturbation
Association: gene-gene perturbation associations by differential expression of gene A following perturbation of gene B
Measurement: gene expression by RNA-seq

importin 8. The importin-alpha/beta complex and the GTPase Ran mediate nuclear import of proteins with a classical nuclear localization signal. The protein encoded by this gene is a member of a class of approximately 20 potential Ran targets that share a sequence motif related to the Ran-binding site of importin-beta. This protein binds to the nuclear pore complex and, along with RanGTP and RANBP1, inhibits the GAP stimulation of the Ran GTPase. Alternatively spliced transcript variants encoding different isoforms have been found for this gene. [provided by RefSeq, Jul 2010] (NCBI Entrez Gene Database, 10526)

Increased expression (258):
SECTM1, PKD1L1, IL5RA, CLEC19A, WT1, FOXR1, PAX6, SIGLEC1, TUBB1, SLC30A4, SLC9C2, DNASE1L2, MAGEA3, FGD2, LIPC, CPNE6, OR2A25, FPR1, USH1G, FABP9, PLVAP, TPBGL, HLF, SLC5A1, C11orf87,
OTUD6A, POSTN, MUC22, CRYGN, IL2RA, CHD5, BMP3, CPLX1, CYP27B1, LOC105378220, STEAP4, RAMP1, NPIPA8, S100A1, COPZ2, SFTPB, BSX, NOTUM, GNAT2, TMEM217, TNS4, KCNE2, CX3CR1, OC90, LGI1,
WFDC11, SPMAP1, ERVW-1, GBP6, AVPR1A, TRPC7, KRT86, FMOD, PROX2, C10orf53, OR52E4, KCND3, SLC7A13, ATP5PO, H3-5, DRC5, CIMIP7, EXOC1L, C1orf232, SMIM35, IHO1, ARMH2, ODAPH, MPIG6B, CCDC187,
GATA5, RNF183, CNTN6, GOLGA6L4, ZSWIM2, TNFRSF17, TRIM63, TEX101, IRF5, MAGEB3, CLDN2, CCDC13, TUBA3D, CKM, CXCL16, DMBX1, PABPC1L2B, SAA4, PRR4, NPFF, MYOC, C1QTNF1, KLRF1, SLC9A3, RUNX3,
KCNAB1, PCDHB11, PASD1, CLRN1, GSC2, GFI1B, LRRC43, RRH, PCDHGB1, APOH, ESPNL, ALAS2, IL40, HS3ST6, PLA2G5, SMPD3, CATIP, PHOSPHO1, SMIM22, OR52N5, HSPB9, SCGB1D2, MYADML2, HHATL, AQP6,
AQP7, BTNL8, CXCR4, BTNL3, SERPINB4, PCP2, GP5, KCNA2, CYP1A1, GOLGA6D, HMGCS2, NLRC3, NOG, SPATA4, MUC13, OR52N4, TEX12, NDUFAF6, HMGB4, RGS8, ANKRD55, KCNK17, TSPYL6, IL37, OR51I2,
RAB7B, GPR52, LPO, CHST5, PRSS37, PRH2, INSM1, NCR3, RTN4RL1, CXCR2, TMEM86B, KIF4B, SYCN, TMIGD3, TEX11, ALOX15B, CARD9, ASTL, CMPK2, FITM1, KCNV1, POTED, CRTAM, SPEF1, ORM1,
GCM1, GCM2, IBSP, LRRC73, ZFP28, ZNF736, PSTPIP2, FIG4, ZSCAN2, GNL1, ZNF691, CLPTM1, GSTK1, NPR3, DCAF5, EMP2, AKAP17A, FSCN1, SPACA6, OXT, ERGIC3, MAMLD1, RBCK1, ANO6, GARIN5A,
OR52E5, OTOA, KIRREL2, POU5F2, NECTIN1, TARS3, TMEM129, HCLS1, MPI, SYTL5, ARHGAP9, TLNRD1, MAEA, BNIP2, ATRIP, CLPSL2, NLRP1, EMC1, HSPD1, PABPC5, H1-10, SPARCL1, NRBF2, MTREX, CCDC88A,
HSPH1, UQCRC1, TMEM87A, PYROXD2, KHK, STARD3, RPS4X, DPH6, MAN2B2, MORN2, SHC2, ACSS1, CCDC121, TREH, FNDC5, RAE1, ADORA2A, MBD2, BBC3, ZNF546, RPLP2, TMEM256, QDPR, IAH1, USP2,
YPEL3, SLC30A6, CDC45, COL9A3, BRINP2, PPP1R13B, IGSF1, DCLK1

Decreased expression (107):
- CRTAP (cartilage associated protein)
- TMEM106C (transmembrane protein 106C)
- RAD51AP1 (RAD51 associated protein 1)
- WFDC8 (WAP four-disulfide core domain 8)
- CPLANE2 (ciliogenesis and planar polarity effector complex subunit 2)
- SLC25A22 (solute carrier family 25 member 22)
- SYCP1 (synaptonemal complex protein 1)
- PHACTR1 (phosphatase and actin regulator 1)
- ZBED8L (ZBED8 like)
- AVL9 (AVL9 cell migration associated)
- MIF4GD (MIF4G domain containing)
- ANKRD63 (ankyrin repeat domain 63)
- SH3TC2 (SH3 domain and tetratricopeptide repeats 2)
- RSPH1 (radial spoke head component 1)
- GRAPL (GRB2 related adaptor protein like)
- C2orf78 (chromosome 2 open reading frame 78)
- GPR179 (G protein-coupled receptor 179)
- FGF8 (fibroblast growth factor 8)
- GPR22 (G protein-coupled receptor 22)
- AMN (amnion associated transmembrane protein)
- FNDC7 (fibronectin type III domain containing 7)
- TMEM229A (transmembrane protein 229A)
- GPR151 (G protein-coupled receptor 151)
- ZGLP1 (zinc finger GATA like protein 1)
- NTN5 (netrin 5)
- CIMAP2 (ciliary microtubule associated protein 2)
- ASB4 (ankyrin repeat and SOCS box containing 4)
- CRHR1 (corticotropin releasing hormone receptor 1)
- COLEC10 (collectin subfamily member 10)
- CCDC27 (coiled-coil domain containing 27)
- ZNF266 (zinc finger protein 266)
- LYPD3 (LY6/PLAUR domain containing 3)
- BIRC6 (baculoviral IAP repeat containing 6)
- PRIM2 (DNA primase subunit 2)
- LTBP4 (latent transforming growth factor beta binding protein 4)
- POLR1E (RNA polymerase I subunit E)
- BCAS1 (brain enriched myelin associated protein 1)
- NR4A2 (nuclear receptor subfamily 4 group A member 2)
- SPDYE16 (speedy/RINGO cell cycle regulator family member E16)
- ANKRD31 (ankyrin repeat domain 31)
- ZNF324 (zinc finger protein 324)
- ZNF239 (zinc finger protein 239)
- FRS2 (fibroblast growth factor receptor substrate 2)
- CHRM1 (cholinergic receptor muscarinic 1)
- MRPS34 (mitochondrial ribosomal protein S34)
- TCEANC (transcription elongation factor A N-terminal and central domain containing)
- GPRASP1 (G protein-coupled receptor associated sorting protein 1)
- ZXDC (ZXD family zinc finger C)
- ENPP5 (ectonucleotide pyrophosphatase/phosphodiesterase family member 5)
- IRF4 (interferon regulatory factor 4)
- CDK2 (cyclin dependent kinase 2)
- PAPPA (pappalysin 1)
- RCN1 (reticulocalbin 1)
- THAP5 (THAP domain containing 5)
- DCC (DCC netrin 1 receptor)
- HIF3A (hypoxia inducible factor 3 subunit alpha)
- ACADL (acyl-CoA dehydrogenase long chain)
- MAPK8IP2 (mitogen-activated protein kinase 8 interacting protein 2)
- CDKL4 (cyclin dependent kinase like 4)
- ZFTA (zinc finger translocation associated)
- ZNG1E (Zn regulated GTPase metalloprotein activator 1E)
- ZNF264 (zinc finger protein 264)
- CLUL1 (clusterin like 1)
- PADI2 (peptidyl arginine deiminase 2)
- EIF6 (eukaryotic translation initiation factor 6)
- PDE1A (phosphodiesterase 1A)
- KBTBD4 (kelch repeat and BTB domain containing 4)
- GRM1 (glutamate metabotropic receptor 1)
- HIP1 (huntingtin interacting protein 1)
- CCNJL (cyclin J like)
- PSMC1 (proteasome 26S subunit, ATPase 1)
- AP4S1 (adaptor related protein complex 4 subunit sigma 1)
- FUCA2 (alpha-L-fucosidase 2)
- DENND5B (DENN domain containing 5B)
- KLHL4 (kelch like family member 4)
- PRDX2 (peroxiredoxin 2)
- PALS2 (protein associated with LIN7 2, MAGUK p55 family member)
- ARHGDIA (Rho GDP dissociation inhibitor alpha)
- SRXN1 (sulfiredoxin 1)
- GCAT (glycine C-acetyltransferase)
- RABGGTA (Rab geranylgeranyltransferase subunit alpha)
- TBX6 (T-box transcription factor 6)
- CALHM2 (calcium homeostasis modulator family member 2)
- CALR (calreticulin)
- MCM5 (minichromosome maintenance complex component 5)
- ATF6B (activating transcription factor 6 beta)
- USP11 (ubiquitin specific peptidase 11)
- NOL12 (nucleolar protein 12)
- COL6A2 (collagen type VI alpha 2 chain)
- SCRN2 (secernin 2)
- SPTAN1 (spectrin alpha, non-erythrocytic 1)
- COL4A4 (collagen type IV alpha 4 chain)
- TMEM230 (transmembrane protein 230)
- COPB2 (coat protein complex I subunit beta 2)
- AGMAT (agmatinase (putative))
- PTCHD1 (patched domain containing 1)
- RTTN (rotatin)
- BICD2 (BICD cargo adaptor 2)
- MEX3D (mex-3 RNA binding family member D)
- STAG3 (STAG3 cohesin complex component)
- EPHA4 (EPH receptor A4)
- PLCD3 (phospholipase C delta 3)
- DVL2 (dishevelled segment polarity protein 2)
- CYB561D1 (cytochrome b561 family member D1)
- CPXM1 (carboxypeptidase X, M14 family member 1)
- PGAP2 (post-GPI attachment to proteins 2)
- DNAJC15 (DnaJ heat shock protein family (Hsp40) member C15)
